Gene list: rosiglitazone mus musculus gpl7202 gse19896 chdir
Species: Mus musculus
Database: Enrichr library Drug Perturbations from GEO 2014
Study: GSE19896
Set type: genes differentially expressed after treatment with a drug or compound
Resource: http://www.ncbi.nlm.nih.gov/geo/

Up-regulated or higher (2331):
Plekhg4, 4930405A10Rik, Col4a5, C1ql2, 4930412C18Rik, Foxp4, Ntsr2, Gad2, Dlgap5, Htr4, Dock8, 0610025J13Rik, 1700010D01Rik, Foxd1, Arb2a, Slc38a3, Dsg4, Umod, Dgkb, Cct4, Krt33a, Olfml3, Unc5d, Slc6a20b, Uts2,
Aprt, 9530091C08Rik, D630044L22Rik, Or8b57, Zfp30, Neo1, Nol10, Syt1, Tmbim7, Zmym5, Chek1, Rnf4, Or4f59, Rpgrip1l, Gabrg1, Myh7, Chadl, Atp10d, 9530056K15Rik, 4930522H14Rik, Mc3r, Gm5296, Ahcyl2, Fbxo25, Tex29,
Trim6, Adam8, Vwa5b2, Fam81a, Cxcr5, Plppr5, Nmu, Klhl22, Gm10859, Gnmt, Hrh1, Cacna2d3, 1700105P06Rik, Myo15a, Aldoc, D830026I12Rik, Armc9, Bend6, Fgf14, 2900092D14Rik, Ndrg3, Wdr89, 1110019B24Rik, Elapor2, Fmo6,
Dip2b, Snap91, Cyp2a4, Eqtn, Zfp956, Rtp1, S1pr1, Flvcr1, Gm11767, Or5j1, Per2, Tfap2a, Khk, B230303O12Rik, Mrtfb, Abracl, Mcoln3, Pik3c2b, Podn, Or5e1, Smug1, Dync2h1, Zfp493, Cdk8, Ca5a,
Ddi1, Cxxc5, Stk33, Ces5a, Pou2af2, Krt71, Krt76, Dgkh, Anapc11, S1pr5, E230025N22Rik, Klhdc1, Mcm4, Scn10a, Nudt12os, Shc3, Tcerg1l, Sval1, Dnah10, Negr1, 1700029M20Rik, Otof, 2900056L01Rik, Zcwpw1, Prps1l1,
Hcn1, Lcn4, Slurp1, Usp15, Amot, Samd8, Vmn1r210, Dnah9, Camk2n1, Lrrc55, Abcd1, Slco1a4, Gm20172, Cdkl3, Otop2, Zfp647, Gm20337, Prkag2os1, Lhfpl4, Nrcam, Cobll1, Chl1, Pla2g2d, Igkv1-117, Gm5914,
Cyp2c40, Gse1, Crebbp, 6430550D23Rik, 2810429I04Rik, Gm20110, E230016K23Rik, Il18rap, Cenpm, B230369F24Rik, C530014P21Rik, Ttc21a, Gfi1b, Atp6v0e2, Ftsj1, Sec14l2, Apoa5, Gpr156, 5930403N24Rik, Dnaaf1, Lhx9, Memo1, Stac, Myo18b, Nkd2,
Cth, Krt35, Ighm, Wee1, Pkp3, Prrc2c, Arhgap19, Or10a48, 4833405L11Rik, Rab36, S100pbp, Rnf170, Rundc3a, Fam50b, Stxbp4, Brd8, Smarcad1, Abhd10, Akap13, Rai2, Cdc25c, 4930544M13Rik, 4930449I24Rik, Nuak1, Eps8l3,
Rnf32, Enpep, 5033417F24Rik, Sis, Ankrd44, Dnai1, N4bp2l2, Fank1, Or8c16, 9530018F02Rik, Psme3ip1, Mall, Rbm25, Ccdc63, Cyp4a12b, Nkx1-1, Adcy2, Fam151a, Ano3, Rrp15, Chst10, Tslp, Kcnb2, Zfp804a, Pcp4,
Drc12, Zfp74, Kansl1, Samd7, Ints12, DNAHC3, Ptprj, Or6z7, Nrg1, Il16, Gsta3, Or5b118, Tmem54, Erc2, B3galt1, Spaca7, Ppm1j, Selenom, Cnpy1, Cfap184, Ppp4r1l-ps, 4930519G04Rik, Klk1b27, Gsta2, Slc35f3,
A930005N03Rik, Dpyd, Fbxl21, Dsg1c, Nkx2-6, Itgb6, Mdn1, Zp3, Foxj3, Casq1, Epha7, Nlrp4b, Cacna2d2, Asl, Pisd-ps3, Habp2, AI597468, Mterf2, Vmn1r76, Or6c213, Gh, Atp1a4, Hmgn3, Tex50, Luc7l3,
Eif5a2, Magea13, Actl7b, Lonrf3, Or5p53, Pbp2, Vwa3b, Prickle1, Zfp775, Fhl5, Phf21b, Nectin4, Ccl12, Ccsap, Tcap, Barhl1, Hormad1, Gm20139, Cmya5, Coch, Garnl3, Or10ag59, Sult3a2, Sobp, Pidd1,
Tle6, Or2w4, 4930587E11Rik, Galntl6, Pantr1, Rubcn, Rab27a, Igkv14-111, Zfp758, 4933427C19Rik, Elf5, Chic1, Fcrla, Bpifc, Cenpk, Creg2, 1810008I18Rik, Elane, Khdc4, Adra1b, Il1rap, Fdft1, Adgb, Tnnc1, D14Ertd426e,
Clec5a, Fbxw15, Or5ak22, Ell3, Clec4d, Gm16508, Grin3b, Ptch1, Dlx4os, Lrit1, Tmem25, Capn6, Aplp1, Trim31, Cep85, Timp1, Prmt2ip, Bbs9, Lce1e, Aff4, Fgfr1, 2210418O10Rik, Psme4, Taf1, Ighmbp2,
Ms4a4c, Thy1, Cyp3a13, Cep192, Atp5pb, Polr3g, Gm19522, Slc35g1, Slc2a4, Galc, Pla2g2c, Prl7a1, Ankrd61, Spc24, Gak, Ibsp, Ppp1r36, Mup3, Cdca3, Gm9947, Or1e32, Atp6v0d2, Rab11fip1, Gfap, Tcaf1,
Chrdl1, Lct, Or5ak4, LOC433347, Leng8, Cfap43, Zfp369, Iars1, Bco2, Bcl2l2, Ptger3, Myrf, Grb10, Cbln3, Nwd2, Fam161a, IL1F9, 1700009N14Rik, Fam217a, Ccdc85a, Shld2, Tmed7, Hoxc10, 4932414J04Rik, Tmem47,
Spesp1, Prdx6, Or4c31, Uevld, Ppm1e, Ltk, Bex1, Ephb1, Hsd3b5, BC027231, Loxl4, Tnni2, Or2a52, Fzd8, D3Ertd751e, 4930455J16Rik, Rab37, Slc26a4, Or2m13, Abcb1b, Pde1a, A930005C09Rik, Gm20045, Naprt, Mmp10,
Ddit4l, D230044P21Rik, Csrp3, Sox11, Lyzl6, Or5b122, Or14j1, Colgalt2, Plk5, Epha6, Peli2, Adam11, Dyrk3, Acss2, Hs3st2, Adam33, Hmmr, Dhrs13os, 8430432A02Rik, E230012J19Rik, Zfp58, Phyhipl, Gfra4, Satb2, Gnaz,
Phkg1, Mamstr, Mrpl57, Wdr54, Prodh2, Galnt7, Tex56, Tgm1, Higd1c, Homer2, Prex2, Ptchd4, E230016M11Rik, Sh3bgr, 2310001H17Rik, Galr2, Tnrc6b, Sorbs3, Bhmt, Dcp1b, Hcn3, Clec4g, Srebf2, Csrnp2, Scyl2,
1700026N04Rik, Tm7sf2, Or8d1, Slc17a3, Itsn1, Trio, Apol8, Cyp19a1, Antxrl, Rgs16, Nsdhl, Syt17, Lrtm1, Lce1a1, Cdh2, Sult2a7, Zfp607a, LOC100047044, Cfap263, Gria3, Snap25, Mphosph9, Smtnl1, Crb1, Iglv1,
5830418P13Rik, Gcnt2, Arhgap26, Cfhr1, Muc5ac, Cts7, Pot1a, Vmn1r22, BC057022, Cyp51, Pah, Kif18a, Serpine3, Errfi1, Eea1, Dntt, Rpap1, Hmga2, Tcte2, Fgfr3, Thoc1, Sec16b, Hpcal4, Slc15a2, Mast3,
Dgkeos, Spata21, A630012P03Rik, LOC331528, Sag, 4930433N12Rik, Pnliprp1, Gem, Cetn4, Rab8b, Camk2n2, Tdrkh, Cyp2c37, Pcsk9, Trerf1, Cimip3, Gal3st2, Atp10b, Shc4, 9630030I15Rik, AI593442, Zfp947, Mycn, Syt13, Zfp467,
Gnptab, Col1a1, 1700121C10Rik, Cldn6, Slc27a1, Dynlrb2, Dzank1, Dpep3, Zfhx4, Abtb2, Zfp81, Zbtb20, Flnc, Nek5, Cdkn3, Themis, Stard4, Cckbr, Gck, Cldn13, Stim1, 2810040C05Rik, 2410017I17Rik, A330035P11Rik, Tcp10b,
Nkx3-2, Mypn, Dclk3, Cfap100, Slc8a3, Fgfbp1, Apon, Arpp21, A130071D04Rik, Uaca, LOC633417, Txndc2, Ccdc28b, Or2a51, 1700016D18Rik, Ugt2b1, Svil, Ckap5, Or1p1, Jph1, Ifnlr1, Dsc3, St14, Bcl7c, Notum,
Adamtsl3, Kif11, D430041D05Rik, Ranbp6, Gm10209, Epo, Wscd2, Plb1, Pik3c3, Hsf4, Gabra1, Cacul1, Prlr, Trex2, Trim62, Or1e30, Pax2, Efr3a, Fgf12, Igkv4-53, Smok4a, Ccdc136, Nav1, Tgfb1i1, Cd46,
Tbx15, Large2, Edn1, Ccr2, Ptpn7, Ercc8, Ptprk, Prodh, Apln, Rassf6, Lamc3, Cpxm2, Irs3, Tas2r140, Or5p63, Majin, Gli3, Mmp24, Cdh18, Slc26a1, Gm14296, 9230110K08Rik, Mpdz, Entrep2, 8030451A03Rik,
Racgap1, H2bc22, A430060F13Rik, Agbl4, C230029F24Rik, Npb, Dpys, Ercc6, MLL2, Suv39h2, Slc25a54, LOC100502705, Ush2a, Tcea3, C130026L21Rik, Or5b24, Cma2, Slc35a5, Ryr1, Csnk1g1, Cr1l, Dok5, Klk14, Apba1, Fbn2,
4930552P06Rik, Myh3, Saxo2, Aplf, Or4k5, Mto1, Flt1, Mapk4, Col15a1, Tex14, Or7g32, Pigb, Ugt2a1, Phtf2, Etnppl, 4930481B07Rik, Neto2, 6030498E09Rik, AI646023, Vldlr, E030030I06Rik, Sp2, S1pr3, Pclo, Nfat5,
Rps6kb1, Smarca1, Tdrd1, Tnc, Tmem163, Mmp8, Wfikkn1, 4930517O19Rik, Hsd3b1, Enpp1, Tas2r139, 4930444K16Rik, Or13a17, Or4c11c, Zfp426, Aldh1l2, Adamts19, Fn3krp, Myl1, Hao2, Mroh7, Tunar, Ube2t, Kif26b, Taf3,
Cmtm5, Ces1b, Hapln2, Frk, Cox8b, Fzd5, 5033421B08Rik, Dleu2, Cplane1, Tnfrsf13b, F13a1, Parvb, Ppp1r42, Myom1, Dmxl1, Meg3, Glyr1, Rwdd3, Or2ag1, Rab40b, 1700016A09Rik, Dnajc11, Fgd6, Plek2, Ehhadh,
Map2, Gabrb2, Jaml, Ppp2r2b, Or8k25, B130011K05Rik, Pramel5, Or8k28, Lrch3, Myef2, Nek11, Ccdc18, Svs4, Hba-x, Cyp2c29, Ncam1, Or4a73, Dnah1, Lpin2, Klra17, Dzip1, Akr1cl, Gm9798, Mb, Dbp,
Slc22a17, Tex35, Disp3, Arrdc5, Sox2ot, Nudt6, Ubash3a, S100b, Amer2, Lipc, Cyp2d13, 9130230L23Rik, Blk, Slc13a2, BC018242, Zfhx2, Arhgap31, Cds2, Ppp4r4, Prph, Gm38410, Gabra2, D17H6S53E, 9930012K11Rik, Myl2,
Fkbp15, Or51a42, Col5a3, Heg1, Vmn1r62, Cyp3a25, Rnf20, Zfp788, Or5an1b, 4930555F03Rik, Tspan11, Bdnf, Hamp2, Tle2, Brdt, Ccdc158, Fmnl2, B3gnt8, Coq8a, Gla, Zmynd12, Creb5, Cd209f, Nphs1, Hgd,
Ift54, Eml6, F730043M19Rik, Fasl, Apool, Zscan4c, Glis1, Pramel1, Vmn1r42, Oas1d, Dnah8, Vmn1r44, Pxn, Hsbp1l1, D5Ertd579e, Speer4d, Adam4, Lrrc8b, Rsph1, Ttc22, Bsnd, Osr2, Rab34, Ranbp10, Fhad1,
Nalcn, 2300002M23Rik, Itgax, Xpo5, Spmip3, Mir503hg, Actc1dt, Nipsnap3a, Or5ac20, Amy2a5, Adam12, Tprkb, Cyp4a14, Pcdhb3, B930078G14Rik, Krt10, Nlrp6, Myh2, Dsg3, Atp2b3, Ankle1, 1700041B01Rik, Akirin2, Irx1, Gm3877,
Csnk1e, Abca14, Fam110b, AI118078, Slc22a30, Capsl, Tnfaip8l1, Ranbp3l, Cep162, Fkbp6, Il7, Wrn, Zfc3h1, Or2y16, Slc25a48, Cdc20, A330040F15Rik, Slc7a13, Fam110c, Dapl1, Dbx1, Bnc2, 2810408B13Rik, Neu1, Slit2,
Cyb5r2, Trim16, Or8b39, Ndufa3, Kcnj11, Aldob, Slc10a1, Hacd1, Olfr426, Kcnmb1, Phyhip, Prl3a1, Eid3, Zbtb6, Vit, Or5g29, Gpr88, Gas7, Diaph3, Ifna12, Creb3l3, BC048355, Cps1, Robo2, Susd3,
Cerk, Mxd4, Ro60, 1700112J16Rik, Adamts4, Srms, Ppp2r5e, BC024139, Ces1c, Rhox2a, Slpi, Stfa2l1, 4933438B17Rik, Or8d2b, 6330409D20Rik, Pdcd4, Nr1i3, Kcng4, Cyp4a10, Gm5123, Pus3, Lrit2, Idi1, Ift56, BC032203,
Pde9a, Ankrd33b, Rapgefl1, Scnn1a, Prkd3, Slc17a6, Uba6, Foxn2, Nat8f1, Cadps2, Sel1l, Rnase4, Tesmin, Cst7, Tbx20, Plaat1, Olfm3, Oprl1, Acly, Tex9, Cpz, Zswim4, 4932441J04Rik, Ttn, Gnat1,
Angptl3, Mogat1, Slc26a6, 4930483K19Rik, Krt20, Cep55, Sin3b, R3hdm1, Sfxn4, Ric8b, Zbtb48, Commd2, Tspan1, Cyp7a1, Zc4h2, 9430062P05Rik, Snx21, 4933427G23Rik, 4932414N04Rik, Ttc9b, Dap3, Apol7c, Fam72a, Pkd2l1, Kcnh3,
Myadm, Zfp125, Abca9, 1700028J19Rik, Rab42, A730035I17Rik, Stap1, Tfap2c, Nckap5, Nup42, Gstk1, Btn1a1, Slc66a2, Ikzf2, Pde8b, Ckap2, Cntn1, Impg2, Herpud1, Hpd, Dgka, Zfp42, Tspyl4, Gm10220, Abraxas1,
Tafa2, Usp17lc, Ereg, Mlana, Or7a41, A330106F07Rik, Magea9, Prokr1, Cpne4, Tmem45b, Ncam2, 4930451E10Rik, Hivep3, Trpt1, Zc3hav1l, Osbpl8, Braf, Prkg1, Rps6kb2, Miga2, 4930535I16Rik, Utp18, Tpsb2, Sugct, Sult3a1,
Macc1, 2510042H12Rik, Nell2, Ift46, Col4a3, Gen1, Fam20b, Ccdc163, Igfbp2, 3110045C21Rik, Retsat, Hdhd5, Dclk1, Or8c8, Aldh1l1, Rps25, Hdgfl3, Glo1, Cenpp, Oxct2a, Ift80, Olfm2, Rp1, Mybphl, Wdr37,
Tef, Npcd, Necab3, Il36a, Trpv3, Adamts20, Stil, Alox5, Ckmt2, A630038E17Rik, Cfap210, Zfp180, Rpl3l, 9430083B18Rik, Klf12, Dscaml1, Tll1, Pwwp3b, Kcna1, Grid2ip, Ifi44l, Mov10l1, Gm10406, Egfr, Nav3,
5330430C04Rik, Sec22c, C78532, Sp4, Fnbp1, Slc7a11, Slc39a5, Lama2, Gpr75, 4930474N05Rik, Vmn1r236, Otulinl, Irak4, Nat8f4, Ankrd50, Srrm3, Zfp386, Jazf1, Fam149b, Ngef, Cspg5, Pcdhb2, Evc, Spmip4, Hsd3b3,
Knstrn, Epb41, 1110008E08Rik, Ap3m1, Cyp2c54, E030003E18Rik, Efcab9, Atad3aos, Thsd1, Cep41, Or10j3b, Myom3, 2410137M14Rik, Or4c15, Jchain, Tanc2, Zfp819, Cacng2, Gpr37l1, BC004004, Xkr5, Fhod3, Pycr1, Stard9, BC060267,
Aqp7, Csn1s1, Cdh23, Rps2, Cd200r3, Ubr3, Tbx3, Tcf7, Hfm1, Manea, F830004M19Rik, Serpina3i, LOC382133, Tktl2, Tro, Rhcg, Or8u9, Tulp2, Atp8b3, Or1ad6, Slc27a5, Kcnn4, Tpbg, Unc5cl, Zic2,
Prelid3a, Mvd, Zbtb10, Or2w25, A530079E22Rik, Cyp2b10, Pdgfb, Acan, Gabbr2, Lrrc1, Apc, Gimap7, Def6, Potefam1, Vmn1r21, Gm3134, Ubr2, St8sia5, Tigd5, Igh-V10, Ttc9, Oxtr, Misp3, 1700028E10Rik, Or6aa1,
Cd70, Gpr139, Or6c1b, Tfap2d, Slc10a2, Ripor2, Gm19744, Polq, Zfp128, Calr4, D730001G18RIK, Tnik, Cryaa, Ube2d2b, D830039M14Rik, Jrkl, Map1a, Gpr107, Ccl11, Zfp39, Itga11, Cep135, Bnipl, Sfmbt2, Zranb3,
Krt25, Dspp, Ncs1, Zfp609, Or10p1, Adgrl3, 4930555G01Rik, Frmpd1, Rtn4r, 1700020N01Rik, Cxcr1, Ugt8a, Arhgef6, Kcne2, C4bp, Gm16551, Atf5, Ccdc7a, Mir99ahg, Sp7, Or10a3, Gckr, Or10ag53, Galnt4, Nat8f2,
Jade2, Msrb1, 2510042O18Rik, Gm11823, Ptn, Sult2a8, Lhfpl5, Tenm4, Tpcn1, Dhfr, Tbx4, Phka1, Thoc7, Cnppd1, Ttll6, Hoxa9, Morc1, Zfp738, 4930581F22Rik, Kcnn1, Gm12108, Fam229b, Pdpn, Klre1, Exosc3,
Zfp57, 5830411K02Rik, Hsd3b6, Cpn2, Loxl3, Gm10997, Gjd2os, Keg1, Wnt6, Penk, 4930478L05Rik, Sdr9c7, Zfp939, Igsf23, Col6a5, Pde10a, Mas1, Fry, Sult2a3, Mdk, Gls, Gls2, 1110035H17Rik, Furin, Igsf1, Ift140,
Crabp1, Gm10658, Dclre1a, 1700029H14Rik, Celf5, Fndc8, Or6c76, Or8u8, Nova1, Cdh12, Wwox, Cbr2, Nbea, Rp1l1, Tex36, Creb3l4, Hif1an, D18ERTD232E, Ttbk1, Gm5105, Xk, Stmn2, Ypel1, Mrpl3, A230103O09Rik,
Ephb2, Clcnkb, Resp18, Trgv2, Gpr143, Spats1, Gulo, Sbno2, Ttc21b, Gpr63, Cfap65, Lce1h, Cpa1, Fbp1, Or1j14, Scgb1c1, C030016D13Rik, Btbd8, Ago3, Slc22a29, Ren2, Inha, Smad5, Gm568, Kif21b,
Cds1, 6330411D24Rik, Dmgdh, A730011C13Rik, Apoa4, Or4c112, Syt7, Ihh, Or6c201, Gulp1, Adam5, Cped1, Rabl2, Afmid, Zscan30, Acot1, Usp13, Pudp, Cchcr1, Ren1, Moxd2, Frs2, Rhpn1, Ugt2a3, 1110046J04Rik,
Ush1c, C230094B09Rik, Tssk5, Ghr, Ca8, Adamts8, Lss, Ankrd13d, Or5k8, Mcc, Asb16, Pbsn, Efhd1, Anln, Senp2, Cdca5, Hmga2-ps1, Pla2r1, Sardh, Phlda2, Krt23, 9430034F23Rik, Msmo1, Zdbf2, Or56b1,
Kantr, Cfap70, E030046B03Rik, Polr3h, Smco2, Hsd11b1, D130020G16Rik, Slc16a10, 1700120E14Rik, Mrgpra3, Enpp6, A1bg, D830014E11Rik, Icam4, Fndc4, Birc5, Sdhaf3, C730036E19Rik, Or10n1, Fam47e, Fam185a, Or1p1c, Rfx7, Vps13c, Krtap17-1,
Ska2, Zfp157, Or7a39, Sh3gl2, Fbxw19, Oacyl, R3hcc1l, Tmem132b, Ppp1r3c, Sult2b1, 1700084E18Rik, Hsh2d, D430047D06Rik, Nhlrc2, Cyp4f14, A830031A19Rik, Ssxb14, B230317F23Rik, Myo1e, Hnf4aos, Zfp458, Boc, Alad, Mtss1, Itgb3bp,
Ccdc186, Cyp2a5, Foxo3, Slc25a31, Lgi2, B230217O12Rik, Gjc3, Cfap20dc, Ankmy2, D430022A14Rik, Tert, Cyp2d10, Sema3a, Nr0b2, Klk1b24, Spag11a, Zfp324, Mthfsl, Ccnb1, Extl1, Tln2, Marchf2, Arhgap42, BC030476, Trim9,
Vgll3, Nr2e3, Hecw2, Scrt1, Smo, Reln, Pipox, Nrg2, Arhgef19, Or6z3, Tmem175, Cacna1a, Ctnna2, Grik3, 4930432F04Rik, A730041O05Rik, Xirp1, Cfap58, 5830458C19Rik, Myoz2, Or12e7, Cyp26a1, Vgll1, Aspm, Tas2r110,
Thoc2, Git2, Mab21l4, Hrct1, Or5d35, Hsd17b1, Slc51a, Astl, Lrrc56, Pigr, Bphl, Tex10, Acta1, Mt1, Lpar3, 4930488L21Rik, Olig3, Izumo4, Cntnap4, Stfa3, Tns4, Stag1, Stard13, Col24a1, Steap1,
Prss3b, Spem2, 2900005J15Rik, Nfe2, Rgs7bp, Mat1a, Cpsf4l, Pklr, Micall1, Lrp2bp, Pcdhga12, Plaat5, Cpb2, Spmap2, Gng5, Mesp1, Kif20a, Ptgr2, Nipal2, Lrrc71, Psrc1, Git1, Casp14, Slc6a17, 1700048C15Rik,
Tmem86b, Iqce, Npm2, Adamts12, Fam24b, Kmt2b, Angel1, Nsd2, Prima1, Spag16, Cd300c, Prr15, Pdxp, Dct, Gng7, Ccnb2, Kif16b, Galnt10, Fgf13, Krt83, Catsperg2, Spire2, Ppp6r3, Gml, Gpa33,
Or4f7, Sdhaf2, Scn2b, Pola2, 2010308F09Rik, Nefh, 9330171B17Rik, 4930478P22Rik, Mos, Or4c102, Espn, A830005F24Rik, Or5k14, E230008J23Rik, Smok2a, C030032O16Rik, Sox5, Spred2, Ang2, Bltp1, Vax2, Iqch, Or2aj5, Eddm13, Etl4,
A930016O22Rik, 2900064K03Rik, Klra16, Ccdc157, Pcsk5, Sntg1, Rims2, Abca15, Sult2a6, Chm, Slc26a5, Zfp36, Fut1, Ttc38, Fdps, Dact1, 1810059H22Rik, Lama4, 1700020N18Rik, Prss42, Phf14, Or4c12b, E130104P22Rik, Senp7, 2210409E12Rik,
Myoz1, Klhl13, CML3, Nt5dc2, Nrep, Fam186b, Srpx, Stc1, Morn1, Septin1, Ccr10, Ccr9, 3110035C09Rik, Gm9744, Syngr3, Mmd2, Hes6, Or14j9, Or52d3, Itgb1bp2, Zdhhc2, Rnf183, Pcnx2, Cdh15, Cyp2c39, Slc25a29,
Lce3c, A230072E10Rik, Gm8883, Tnxb, 4930579F01Rik, Tk1, Drc1, Map2k6, Ighg, Tgm6, Rufy3, Cenpu, Ano9, Slc5a1, Depdc1a, Col5a1, Lrriq4, Fam181a, Carmil3, Cbx3, Gm2381, Wdr31, 2810455O05Rik, Ccno, 1500037F05Rik,
Grid2, Eif4b, C230014O12Rik, Cemip, Tyw3, Jph2, Pramel13os, Ttll4, C2cd2, H60c, Adissp, Rapgef5, Sytl1, Atad2, Fbp2, Dclre1c, Lox, Fabp2, Dnah11, Gbx2, 4933434C23Rik, Slc19a2, Slc2a5, Stk32a, Csdc2,
Gigyf2, Mospd4, Pbld2, E330009E22RIK, Cyp8b1, Kntc1, Tekt1, Slc25a27, Ovgp1, Tmc7, Cyp2c38, Zfp1007, Pom121l12, Slc25a23, Gm14023, D16Ertd519e, Nme5, Zfp60, Grk4, Lats2, Or4a68, Slc1a2, Lrrc24, Hk1, Cacnb2,
Setbp1, A130022F02Rik, Spata17, Wnt9a, Rfx1, Cnih3, Nanos2, Adarb1, Pced1b, Pla2g4f, Akr1c19, Dnaaf11, Igfbp5, Slc6a3, Ccne2, Ndnf, 4930465M20Rik, Tlx3, Efnb2, Mboat1, Fam228b, Or52b2, Acmsd, Pacsin1, Lnx2,
Tnnt3, Or5aq7, Sult1d1, Calcr, Gm11651, Vmn2r-ps54, B230319C09Rik, Dmac2, Fkbp1b, Thrb, Lgr5, Cimip2b, Tas1r3, Clic6, Avpr1a, Camsap2, Rbbp4, 1700041C23Rik, 2310069B03Rik, Atp1a3, Gipr, Pcyox1l, A130082J08Rik, Ca6, Cyp7b1,
Mbp, Izumo1r, 5730458M16Rik, Ccn6, Faxc, Cdk1, Six3, Or10ak13, Zcchc3, Atoh7, Or51f2, Myot, Npsr1, Cxxc4, LOC269472, Myl3, Kmt2e, Mvk, Ppp1r17, Or10v1, Rlig1, Or5w16, Ppt1, Igsf9, Gm4827,
Tsnaxip1, Zfp318, Htr2b, Or5p51, Amy1, Pkhd1, Mxd3, Hmgcs1, Pih1d2, Serpinb9g, 4930447A16Rik, Kalrn, Fam236c, Elf4, Ak5, Jakmip2, Sprn, Cyp2g1, Or2ak7, 5730510P18Rik, Fzd3, Gm2788, Tinag, Klf13, Gm5115,
Oprm1, Or14j3, Myh8, Pcdhac2, Jmjd1c, Igsf9b, 9530080O11Rik, Hacl1, Npr3, Rpa1, Ndst4, Btbd9, Ercc5, Mcub, Sybu, Rtkn2, Serpina6, Aass, Mia, Zfp943, Fbxw27, Huwe1, Zfp385a, Etv5, Hs1bp3,
Drd2, Col27a1, Cga, Zhx2, Sgsm1, Dcst2, Scgb2b26, Cip2a, Or2y3, Gm9805, 4933407L21Rik, Map3k9, Ephb6, Ddit4, LOC433461, Sh3rf1, 5830411J07Rik, Rxfp1, Tcp1, Svs5, D030028A08Rik, Vmn2r53, Or5p72, Parpbp, Abhd14a,
Aipl1, Dusp9, Cyp4a31, Aspdh, Rhbdl3, Aicda, Cnot3, Trgv1, Klf1, Ift81, Bsn, Tmod1, Ccdc169, Narf, Lin7a, Hepacam, 4930500G05Rik, Afap1, H2af-ps2, Scp2d1, Katnb1, Or3a1b, Srsf10, Ciart, C030005H24Rik,
Snx10, Spock1, D330041H03Rik, Tnnc2, Ctnnal1, Ebf2, Vmn1r80, Adamts7, Arr3, Kcnk5, Urad, Adh4, Rph3a, Fut2, 5330426L24Rik, Matn4, Mtcl1, Spam1, Or2a25, Pzp2, Cyp2a22, Mfsd8, Man2c1os, Mief1, Cyp1b1,
Ifit1bl1, Opn3, Spns2, Trp53-ps, C330020G15Rik, Ercc4, Ano4, Foxg1, Zyg11a, Slc22a26, Tead4, Cib2, Lypd8l, Aasdh, Spin2c, Abca17, Cd209d, Prr3, Sh3glb1, Pde1c, 6030468B19Rik, Acap1, Lamb3, Prom1, Arhgef39,
Eno2, Trhde, Cpne5, Umps, Hjurp, Vmn2r-ps57, Trhr2, Calcrl, Zfp142, Fbln1, Gm4013, Itk, Csmd2os, Capn12, Prxl2b, Fat3, Slc29a3, Hyal3, Ssh1, Agr3, Cacna1d, Cdc25b, Sufu, Akr1d1, Wtap,
D330005C11Rik, Six1, Gm5148, Ahcy, Slc37a4, Tfcp2l1, Or2t45, 2210412B16Rik, Srst, Cndp1, Nanos3, Plet1os, Gm10428, Agr2, Tmem116, Mllt3, Pibf1, Mycbp2, Vmn2r29, Med12l, Tex12, Ggt7, Magi2, Eif4enif1, Col25a1,
Col17a1, Zfp941, Cma1, Speer8-ps1, Lrba, Npr2, Gtf2h5, 2810403D21Rik, Phc1, Gabbr1, D630014O11Rik, Zfp385b, H2-Q1, Auts2, Carmil1, Zbbx, P2rx7, Cyp1a2, 2210411G17Rik, Ntn5, Dlg2, Trim25, Tcrb-J, Cfhr2, Dock5,
Elovl2, Tesl1, Clrn1, AI314180, Itgb8, Kif14, Macrod1, Ubap1, Gm10778, Nalf1, Tmem221, Rdh11, C730002L08Rik, Btnl5-ps, Cimip2c, Papss2, Syne1, Gsta1, Hinfp, Slc36a1, Kdm3a, Cyp2b23, Agrn, AB041803, Ankrd1,
Tescl, Rhobtb3, Zfp945, Slc12a3, Etnk2, Smim3, B230217C12Rik, Kcnh2, Mmp3, Zfp7, Krt36, Mylpf, Invs, Arhgef38, Cdc50c, 4930485G23Rik, Reg1, Defb1, 4921504A21Rik, Lypd5, Gtpbp1, Or7a36, 1700065I16Rik, 5730460C07Rik, Yme1l1,
Ugp2, Glp1r, Flrt3, Akr1b7, Snapc1, Pard3, Ccdc77, Tmem130, Prrx1, Adcy3, Gm9959, Pkp1, Usp24, Ang3, Sez6l, Kctd19, H2ab1, Fam78a, Kidins220, Lypd6, Bglap, N4bp2, Slco1a5, Cenps, 2810021J22Rik,
2010204K13Rik, Cks2, Sirt6, Tnpo2, Asb7, Gm11346, Dnah7a, Kcns3, 4930573O21Rik, A230107N01Rik, AY761184, Neil3, Rhbdl2, Defb39, Or8g29, Baiap3, Chd5, Zic4, Zfp37, Hsd3b2, Epb41l5, Cyp11a1, Apol7a, C030040A22Rik, B230219N05Rik,
Crabp2, Cdc37l1, Fn3k, Notumos, Ass1, Slco1a1, Zg16, Ect2, 1700020L13Rik, Zfp365, B3gat2, Scube3, Trmt1, Stpg1, Casd1, Slc25a30, Mfsd2a, Pm20d1, Gpr12, Ntrk2, Itgam, Gspt1, Odf2, Pip, Rnf213,
Taok3, Shcbp1l, Zfp553, Fibin, Bfsp2, Tyro3, Sec14l3, 2700008E08Rik, Astn1, Serpinb12, Ppl, Klrb1c, Ikbkg, Pard3b, Ucn, Lgr4, Tff3, Hmgcll1, Or5an1c, Or1n1b, Plec, Galm, Soat1, Ptf1a, Hmgcr,
Hapln1, Or9s27, Ky, Mx1, Usp34, Cd209e, Vwa5b1, Chrna4, Asb5, Lrrcc1, Mx2, 4930402D18Rik, Abcc6, Cyp2b13, Rprd1a, Sned1, Lrriq3, Aldh7a1, Flrt2, Gas2, Osbpl6, Cacna1f, Mt2, Crebrf, Skap1,
Tango2, Epop, Tmem207, C87414, Cep95, Ang, Or8b46, Stxbp5, Tmem260, Wfikkn2, Defb13, Plat, Pcdhb15, Ndrg4, Ca10, Gas6, Cartpt, Pgpep1l, Spsb4, Tac4, Usp43, BC061237, Tat, Atat1, Abi3bp, Cdh3,
Nxnl1, Ang4, Zmynd10, Ids, Slc22a28, Corin, Il1rl1, Or5p81, Rab3gap1, Igkv9-120, Or13f5, Gm13522, Smc6, Ptpn3, Fam163b, P3r3urf, Cpa3, Gnal, Gip, Inmt, Epb41l1, 9330119M13Rik, Elovl6, Nfasc, Gemin8,
Gypc, Cfap251, Nnmt, Spata2l, Zfp827, Bdh2, 2810039B14Rik, Unc79, Avl9, Hsd11b2, Mylk3, Muc2, Gpr137, Magix, Dnai3, Shfl, Zbed4, BC048671, Mzf1, Agmat, Pbk, Dtnb, 9430078G10Rik, Sgo2a, Mob1b,
Mtm1, Tube1, Fam13c, L3mbtl1, Uggt1, Usp2, Rfwd3, Rpsa, 1500004A13Rik, Slc30a8, Ccdc82, Jakmip1, Prkcz, Xrcc2, Lrrc18, 4930595D18Rik, Spin4, A730054J21Rik, GM19973, Angpt4, Rgs18, Actn2, Or1o3, Zfp317, Nacad,
Wnt8b, Rnf139, Slc39a14, Kcnk12, Prdm6, Slc6a18, Slc35e1, Lockd, Or5m3, Grm8, Itfg1, Plppr1, Flicr, Rgn, Ldb3, Uimc1, Esco2, Zfp9, A130013F12Rik, Ehd2, Ston1, Cox4i2, Gpatch3, Ppp2r3a, Lin9,
Ip6k2, 8430436N08Rik, Kif15
